Organism: Homo sapiens
Source: Enrichr library LINCS L1000 Chem Pert
Set type: genes differentially expressed after treatment with a drug or compound
Resource: https://clue.io/

Up-regulated or higher (222):
ABCB6, ABHD6, ACAA2, ACD, ADGRG1, ADRA1A, AGER, ALDH1L1, APMAP, ARHGEF4, ASB4, ATP6V0A1, BCLAF1, BICD2, BNIP3, BRD3OS, BTG1, CA3, CAD, CAST, CCDC30, CCNC, CCND2, CDC14B, CDH3,
CDK7, CEBPZ, CEP76, CHML, CLCNKB, COPS7B, CPD, CPNE6, CPOX, CTSE, CXCL2, CXCR5, CYP2E1, DBI, DBP, DECR2, DEFB1, DENND1B, DICER1, DNMT1, DTNA, DUSP6, ECPAS, EI24, EPHX2,
EPS8, FGFR4, FOXM1, FSD1, FZR1, GFUS, GOLT1B, GTPBP8, H2BC8, HAVCR1, HLA-DRA, HNRNPR, HSPA4, HUNK, HUS1, IER3, IFNAR1, IFT122, IFT81, IGHM, IGHMBP2, IL12A, IL16, IL22RA1, INO80B,
INPP5B, IQSEC3, ITGB1BP1, ITGBL1, ITPK1, ITPR1, ITSN2, JAG2, KAT7, KAZN, KCND3, KCNJ5, KCNK15, KCNQ2, KDM4A, KERA, KHDRBS3, KLHL9, KNG1, LAP3, LGALS8, LGI2, LGR4, LHCGR, LIMCH1,
LMO4, LMX1B, LY75, MAB21L1, MAGI1, MAP7D3, MARS1, MAU2, MDN1, MEAK7, MLEC, MMP11, MMP2, MOG, MPP3, MPZL1, MSX1, MTMR4, MYCBP2, NASP, NCAPD2, NEUROD6, NFKBIB, NPAS2, NPBWR2,
NPM1, NPM3, NPR1, NPR2, NPRL3, NPY, NR4A2, NRIP3, NRXN2, NT5C, NUDT18, OAT, OGFRL1, OPTN, OSBPL7, P2RX5, P2RY13, P2RY2, PATJ, PAX4, PCBD1, PCSK2, PDE6G, PFDN6, PGGT1B,
PHKA1, PLCE1, PMP22, POGLUT2, PPFIBP2, PPIA, PRAF2, PRDM10, PRDM16, PRKX, PRPF18, PRPSAP2, PRR14, PRR16, PRY, PSG3, PTMA, QKI, RBKS, RELB, RGS10, RGS9, RNF19B, RPAIN, RPL28,
RRN3P1, RTN3, SASH3, SEC63, SFRP1, SH2D3A, SLC25A4, SMPD1, SNX11, SOS2, SPDL1, STAU1, STK17A, STK38, SUB1, SYT11, TAF6, TAFAZZIN, TAPBPL, TAX1BP1, TBC1D1, TBX10, TCP10L3, TCP11L1, TCTN1,
TGM2, TIMP3, TJAP1, TM4SF1, TM4SF5, TM6SF1, TM9SF1, TMEM106C, TOMM34, UBQLN2, UCP3, USP15, VAMP4, WASHC3, WNT6, WSB1, XK, XPNPEP1, YME1L1, ZBTB24, ZNF10, ZNF33B

Down-regulated or lower (136):
CHKA, CLEC4M, ADCY2, DKFZP547G183, BAX, CNTLN, ATP6V0A2, DHRS12, ABHD2, GABRA4, SBSPON, FKBP8, ATP6V1D, NALF2, CIB2, DIAPH1, CREBBP, DIP2A, HADHB, DVL2, SGF29, BBX, ARID1A, NOSIP, ESRP2,
BABAM2, ACACB, ZNF287, CASP10, EXOC7, BEX4, FAM120A, ZNF862, CLDN7, ERG, TOP2A, CALCB, CNTNAP1, ATP2C1, IFNA2, BTC, HLF, ESS2, FAM163A, RRN3, ATXN7L1, AP1M2, AKR1C1, B4GALT7, CPNE6,
ZNF91, CACTIN, OXLD1, APOC4, APBA1, GALNT1, LST1, BFAR, C6orf62, ARTN, PVRIG, C2orf72, YJU2, CSNK2A1, EXT2, LYRM1, CADM4, EVA1B, BCL2L10, F11R, NXT1, ASGR2, CLDN3, CSPG4, ERBB3,
CDK2, ZNF821, SPX, CEP83, FDPS, EGR4, APEH, EMC7, ADAMTS7, RETREG2, ATP5PO, EPOR, PRKACA, FBL, COL8A1, GSK3A, CALU, CENPS, CCNF, PLXNA1, CEBPE, GBX2, DICER1, PUM2, DHRS2,
ARHGAP35, HPCAL4, CSTF1, EHMT1, CD69, ARHGAP15, CAV2, DNAL4, QTMAN, PRB1, NTRK2, BCAT1, ABHD5, GCAT, DNAAF2, ALDH6A1, EIF5A2, HLTF, ATF4, TFDP1, HLA-DMA, AQP1, ASMT, DSCR4, GPRASP3,
CFLAR, GOLGB1, PTGS1, DPYD, ESRRA, PLXDC1, EHD1, CGREF1, C1orf159, CACNB1, DLEC1

Gene list: CPC001 HCC515 24H-gsk-3b inhibitor viii-10.0
